LJP005 HEPG2 24H-radicicol-1.11
Homo sapiens, Enrichr library LINCS L1000 Chem Pert

Set type: genes differentially expressed after treatment with a drug or compound
Resource: https://clue.io/

Up-regulated or higher (112):
IDS LCN2 ITGA2B ABCC5 TWF2 CD36 LYN UGCG SF3B1 ECPAS LTBP1 CPB1 BBX SLC25A36 RANBP2 SELENOP STAB1 ALCAM GMPR HSPH1 GSN KLHL24 CLDN8 LHX2 OSER1
TWSG1 TMPRSS2 CCDC6 ACSL3 CYTH1 C1orf115 CTSL RAPGEF2 TTC3 ADI1 RYBP JAG1 PAPOLA ZDHHC7 NDRG1 SAT1 USP33 LAMC1 ABCC4 MYO10 CPM GLUL SLC44A4 CST3 CLU
COCH HSPB1 PDGFC HSPA8 ABCG1 P4HA2 PLEKHB2 HBD ELF3 AKR1C3 NAP1L1 EPCAM TRAM1 PPBP SERINC5 ALDH1A1 SCARB2 MAP1LC3B MSMB SCGB1A1 TIMP2 TARP P4HA1 RCN1 KRT5
TXNIP SORBS3 IFRD1 HECA FTH1 CD46 CD177 SMS TBC1D8 ELAPOR1 DUSP14 SERTAD2 OSBPL2 FNBP1 FABP4 BTN3A2 MAFF FGFR1 BNIP3L LIMS1 VOPP1 SPP1 NDRG3 TMC5 HEY1
SP100 COL4A5 TGFBR2 ATP1B1 UBXN7 GOLM1 FOXJ3 ATP2C1 SFN PI3 POLR1D NIBAN1

Down-regulated or lower (168):
ACTG2, TPBG, DNPH1, DOK5, PCLAF, PLAAT3, TIMM8B, HMMR, SHMT1, GAP43, KCNJ15, RNASEH2A, TLCD3A, SNX10, PAFAH1B3, IPO4, INHBA, ICAM2, TMEM223, THBS2, RNF128, SCN3A, ITM2A, HADH, EIF5A,
CD44, CDCA4, SLC37A4, CAD, SAMD4A, DPH2, NTS, CDK1, TP53I3, ACADM, LMCD1, SULF1, TRIP13, FOLR1, ASPM, PCK2, ZWINT, MCM10, MAB21L2, TOP2A, KRT7, PDE4B, APEX1, CDC45, TPSB2,
MGAT2, POP5, OXA1L, RPRD1A, KRT19, TFPI2, AMIGO2, ID1, MRPL12, DCN, COL11A1, IFIT1, PEG3, BBOX1, ENPEP, MPZL2, AGT, IGLJ3, IMPDH2, IFRD2, RUVBL1, PCMT1, LIF, NDN, PREB,
FABP1, ORMDL2, SERPINB1, UGT2B28, POSTN, PAPSS2, SCRG1, COL1A2, SFRP4, MTHFD1, GJA1, UBE2A, GINS1, UBE3C, RXYLT1, MRPL57, NDUFAF3, CRIP1, BRCA1, PTP4A1, IGHD, POLR2L, EMG1, CEP55, GATM,
IGLV2-23, MFAP5, CHMP4A, TIMM9, PDGFRA, CEBPA, THTPA, TAGLN, IGL, CCND2, IRS2, MSRB1, SLC25A11, COL5A2, KCNJ16, SRM, PGAM1, TAF10, NAP1L3, KRCC1, MELK, MAD2L1, SERPINE2, ANKRD10, COL14A1,
CD24, GALE, IFI44L, FAM216A, NREP, DUSP6, WASHC4, AMDHD2, TNC, ARHGDIA, VCAN, MGP, OXLD1, MXRA5, MSRB2, SERPINE1, SLC2A6, SERPINB2, AREG, PLS3, ASPN, DHFR, CHST2, IGHM, IGKV4-1,
TPSAB1, PFKP, OAS1, SLC5A6, ASCC3, RRM2, IGKV1-5, LUM, LIPG, HOPX, DESI1, RPA3, S100A1, GCDH, IFI6, COL3A1, SLC38A1, RIDA
